# TP63 SIRNA KYSE70 HUMAN GSE47058 RNASEQ UP

Organism: Homo sapiens
Source: ChEA3 benchmark signatures
Content: genes that go up after a single transcription factor is knocked out, knocked down or overexpressed (GEO study)

Genes (519):
BTN3A3, FAM168B, RPL7, OS9, CHPF, BCL2L1, APLP2, H3-3A, PDLIM1, USP22, DDR1, FAM168A, CD9, HSP90B1, RPL35, SEPTIN9, SEC61A1, MKI67, NQO1, CCN1, PTPRA, CNN2, SREBF2, FTH1, ITM2B,
PACS1, SLC39A14, RPL5, EIF3H, AKAP13, LTBP1, RPSA, AGRN, RPL9, ABCA7, CFL1, PARP1, ACO2, RPS17, HNRNPH3, EGFR, POLR2A, SLC25A3, MAZ, IPO9, DDB1, G6PD, EPDR1, BAZ2A, BCAT2,
TLN1, CSNK1A1, COL4A5, RPL8, STAT6, RPS25, FAU, PIGT, INPPL1, MTRNR2L8, RPL12, ATP5F1A, CAPNS1, TMSB4X, PDIA3, SUN2, SEMA6B, ANP32B, HSPA1B, RSL24D1, CCT7, TOMM34, IDS, B4GALNT1, NELL2,
POMGNT1, EIF4A2, MYL6, RPS14, TNRC18, PAK2, HSPB1, RPL3, TUBA1B, CEMIP2, ATF4, SSC4D, HUWE1, HP1BP3, NISCH, PRPF8, CRTAP, NUCKS1, ABLIM1, PGD, TOMM20, LGALS3BP, AP2M1, KDM5C, PPP2R1A,
KIAA1217, TBC1D5, IVNS1ABP, SSRP1, PLOD1, CREBBP, RPL11, RPS3A, PIP4K2B, PRRC2C, SORL1, GAPDH, CALM3, RPS15A, TOX, ARF3, RPLP1, ACTN4, MKNK2, MMP14, TEAD1, EIF3D, UQCRH, ATN1, MLF2,
COPG1, RPL27, SULF2, RPL18A, NONO, COL5A2, SLC25A23, TXNIP, EIF4EBP2, PPME1, PML, RPL15, MAN2B2, RPS21, MARS1, SRXN1, MDH2, NCAPD2, RHOA, STAU1, FADS1, SNCG, RPS2, SHC1, ACTB,
PPIA, RPS10, NRBP1, TSPAN1, CS, SFT2D2, ATP13A3, MEGF8, SLIT3, TGOLN2, SIK2, CRYAB, PCBP2, CELSR2, PTPRF, TNC, ALDH1A1, FZR1, COXFA4, CBX6, BCL9L, SPTAN1, MYL12B, CKAP4, PTMA,
HS6ST1, ATP2A2, SNRNP200, RPL7A, RPL10A, CNOT12, CBFB, SMARCA4, RPL26, CD59, KMT2D, RPS29, CYB5R3, APP, THBS1, NCOR1, GALNT10, YES1, LAMB3, ARL2, GDI1, TPM1, EEF1G, EGR1, FAT1,
RPL32, ATXN2L, ITGB1, PIK3R2, HNRNPUL1, ATP6V1A, RANGAP1, ZC3H7B, SCAMP2, EMC10, RPS18, RPL19, RPL13A, MYO1E, GLUL, UBA52, SERPINH1, ATP5MC2, DSP, TRIM16, FNDC3B, RAPGEF1, RPL37A, DDOST, CRIM1,
GLG1, ATP5F1B, MAGED2, YBX1, EIF2AK2, THSD4, DHCR24, GNAS, EIF3L, CAPN1, HMGCS1, ID3, SEC31A, SORBS3, MAVS, RPS6, LAMP1, LASP1, PFDN5, B4GALT1, RPL22, CDK16, RACK1, FURIN, TLE5,
UBB, PLCG2, SERF2, PRRC2B, RPLP0, ZFHX3, MRFAP1, PPIB, EIF2AK4, HIP1, HSPA5, CKAP5, CDKN1A, RPS27, ITGB5, PTGFRN, CLPTM1L, RPS5, HDGF, PNPLA6, BCL2L13, AHNAK, RPS23, TMSB10, SF3B2,
TMED10, MLLT6, RAB5B, COPB2, ADAM9, CYP1A1, YWHAE, AGO2, SELENON, UBA1, DAZAP2, LAMB1, S100A11, HADHA, RBFOX2, ATP9A, PDIA4, MTHFR, SLC25A39, EDC3, RPS16, ST14, RAB1B, NIPSNAP1, CHD3,
TAPBP, ANXA2, ARCN1, PCSK9, RPL23, TOMM7, ENC1, NUCB1, YARS1, ALDH3A1, RERE, RPL37, EIF4B, SCNN1A, CHD4, LIMK1, ALDH3B1, EIF4G3, UBE2V1, CTNND1, SLC2A3, YWHAB, RPLP2, PTMS, RPL14,
RPL31, ID2, KRT13, TMBIM6, RPS13, RNASE1, RPL6, PDIA6, LPIN2, RPS19, H1-10, FADS2, KRT8, FKBP8, ABI1, HYOU1, FXR1, HNRNPC, SLC25A5, CALR, DYNC1H1, RAD23A, TOM1L2, HDLBP, RPL36,
PCBP1, COL3A1, EPCAM, ZC3H11A, CYP26A1, RPL4, IGF2R, RPL23AP42, EPHA2, CLSTN1, FKBP1A, PRDX5, RPS20, PLD3, GAA, H6PD, GJA1, PRDX1, RPL36AL, ANXA11, LAMC1, SHISA5, XRCC6, TSPAN15, ANKRD1,
VCP, PFN2, SLC48A1, CDCP1, ARHGEF12, SUMF2, BSG, RPS8, RPL41, SGPL1, RPL27A, MMP15, XYLT2, NACA, SMC1A, BPNT2, RPS28, NEO1, ADIPOR1, NMT1, ANKRD11, RPN2, ADAR, SREBF1, EIF4H,
RPL28, DCAF7, CTSZ, TPT1, KDELR1, EIF3F, ATP6AP1, ZNF609, SCARA3, NUP210, TRIM16L, TSPAN14, ABL1, COL17A1, CD99L2, HNRNPK, TNS3, MBTPS1, MAP4, COPA, ATP11B, RPS3, CD276, RPL38, ACADVL,
SLC22A5, LMO4, NECTIN2, MYADM, MYH9, APH1A, FBN1, SLC25A6, PABPC1, RPL30, NHSL3, MPZL1, CBX5, GOLM2, CAVIN1, S100A10, NSD1, FZD1, LAMA5, TTYH3, OGDH, ACLY, TK2, NF2, FAM120A,
ATP5MG, RNF213, YEATS2, ALDH3A2, MAST2, NXPE3, CELSR1, RPL35A, PGK1, PCDHGC3, WWC3, HNRNPA1, RPL29, RPL18, S100A9, ZMYM3, AMFR, WNT5A, NUMA1, GSTP1, ABCA2, MTA2, GPC3, PGAM4, TSPAN3,
EEF1A1, COL6A1, SPINT1, KIF3B, COL12A1, MYL12A, RCC2, AMOTL2, DVL3, TNNT1, ARID5B, SZRD1, ALDH18A1, UGT1A6, GNB1, GPR158, PSMD2, PPDPF, RPS4X, EEF2, USP13, LTBP3, RPS24, SEC24C, ID1,
PTPN14, DAG1, RPS15, AARS1, QSOX1, NOTCH2, ACTR1A, RPS11, HMGN1, GOT2, LRP10, SURF4, DNPEP, FTL, UBC, CLU, NOMO1, MSN, CUX1
